Organism: Homo sapiens
Source: Harmonizome dataset Carcinogenome Chemical Perturbation Carcinogenicity Signatures
Set type: small molecule perturbation
Association: gene-small molecule perturbation associations by differential expression of gene following small molecule perturbation
Measurement: gene expression by L1000 assay

Increased expression (23):
- ADAM10 (ADAM metallopeptidase domain 10)
- RRS1 (regulator of ribosome synthesis 1)
- UBQLN2 (ubiquilin 2)
- PNKP (polynucleotide kinase 3'-phosphatase)
- FBXL12 (F-box and leucine rich repeat protein 12)
- CNPY3 (canopy FGF signaling regulator 3)
- RTN2 (reticulon 2)
- CENPE (centromere protein E)
- ZFAND1 (zinc finger AN1-type containing 1)
- BORA (BORA aurora kinase A activator)
- DNAJC17 (DnaJ heat shock protein family (Hsp40) member C17)
- STAU2 (staufen double-stranded RNA binding protein 2)
- COL11A1 (collagen type XI alpha 1 chain)
- MOCS3 (molybdenum cofactor synthesis 3)
- USP3 (ubiquitin specific peptidase 3)
- POLR3B (RNA polymerase III subunit B)
- LIN9 (lin-9 DREAM MuvB core complex component)
- FBP1 (fructose-bisphosphatase 1)
- NCK1 (NCK adaptor protein 1)
- MYZAP (myocardial zonula adherens protein)
- B3GNT2 (UDP-GlcNAc:betaGal beta-1,3-N-acetylglucosaminyltransferase 2)
- ACAP2 (ArfGAP with coiled-coil, ankyrin repeat and PH domains 2)
- ANTKMT (adenine nucleotide translocase lysine methyltransferase)

Decreased expression (18):
HMG20B, PCNA, CD81, IARS2, SCYL3, CRTAP, MRPL12, ITPA, TNIP1, RABGEF1, CCT3, CD320, PRDX4, DENR, IDH3B, MAP2K2, SNRPB, LRP10

Gene list: CRCGN015_MCF10A.WT.HP_24H:O09
indometacin 11.07 um perturbation at 24 h in MCF10A.WT.HP (Carcinogenome)
